Organism: Homo sapiens
Source: Enrichr library FANTOM6 lncRNA KD DEGs
Set type: genes differentially expressed after knockdown, knockout, mutation or overexpression of the named gene
Resource: https://fantom.gsc.riken.jp/6/

Up-regulated or higher (304):
CLDN12, F2RL1, ARRDC1, TMEM68, SEC14L2, FSTL3, TGM2, SLC35F2, BAIAP2L1, EVI2A, CHRNB1, RASSF7, B4GALT3, NCEH1, NPW, DENND2C, SGK1, LRRC2, SLC12A8, ARHGAP27, ZNF433-AS1, TUFT1, FAM167B, PPP1R13L, INPP5J,
C3orf52, SLC37A2, FCMR, ITGA2, PSG8, SAMD9L, TNFAIP2, PNP, ZDHHC12-DT, SLC7A7, MET, TMEM38B, TOMM34, TIMP1, ARSG, RABGGTB, IL17RE, C6orf132, GTF2B, STK26, JUP, SYNGR2, CMTM4, YDJC, LYN,
PRKAR1B, SERPINE2, TSPAN13, STARD10, EPS8L2, ZNF711, GTPBP4, ALS2CL, ATP6V1B2, RNVU1-22, LYRM9, MOSPD1, DHRS1, EGFL7, HES1, SLC17A5, STEAP2, EDN1, SLC6A6, RHOD, AMIGO2, ECE2, POLB, GGT5, PLA2G4C,
KRT7, GMFG, RGS19, RPL9P7, MIR4664, IER3, FGF11, SLC29A2, RNF227, TES, MAPK13, UBXN8, HERC6, GIPR, TRIM6, TMEM184A, PARD6B, EREG, SLC22A15, CTSK, CLDN1, CES4A, ZNF525, ABCA7, NAGPA,
KYNU, PSG1, GFUS, DPH2, RGL3, THSD1, SMAD7, SST, MAFK, PSMB8, SLC25A4, ADORA1, RIPK4, NOP56, NPAS1, SLC31A2, MORN3, HSBP1L1, CDA, RAD1, IL18, IL1RN, HLA-F, FURIN, SDC4,
G0S2, PRSS3, DVL1, SEL1L3, ZNF583, GSTO2, SAT1, STRIP2, ZNF850, CLK1, PNPLA3, ACP7, CARD10, BACE2, ARHGEF5, ZDHHC8BP, TMEM69, APOL2, DKK1, ACTC1, FAM86C1P, PLEKHN1, COL4A1, RPSAP12, STC2,
PPM1H, SLC38A1, POLR1G, EZR, DHRS7, BRIX1, KRT34, CREG1, RAB43, GOLGA8B, RPS6KA1, ESRRA, DUSP23, HS1BP3, PAQR5, ADPRH, FHL3, ADGRE2, APOE, ZP3, SACK1H, ELOVL4, BHLHE40, SH3TC1, LOC105378305,
LINC00968, SERPINB2, KCNJ15, KIFC2, NUDT14, ANKRD46, CTSB, SLC27A4, EXPH5, RBM47, DGKI, NKX3-1, LINC00839, TACSTD2, HSPH1, SPINT2, CCDC122, PDCD1LG2, CYP1B1, PSG4, PSORS1C1, ZNF836, STOM, AP1G2, ZNF33A,
OTULINL, ZNF185, DSP, CLCF1, PLEKHB2, IL6, TPD52L1, CSGALNACT2, PIP5KL1, TPD52, NPC1, LRRC61, INHBA, SEMA4F, TMEM102, RCBTB1, PIWIL2, KRT18, WDR12, AVPI1, SQSTM1, CCL2, EPHA2, TMEM217, CBLL1-AS1,
HBEGF, EDNRB, LYPD6B, DENND2D, ANXA3, MCOLN3, BEX1, PIP4K2C, STXBP2, SP110, NMRK1, IMPA1, AMZ1, LOC124900469, MEGF6, IRAK2, DHX58, DPT, PCED1B, SERPINB10, IFI30, WFDC21P, RAB11FIP1, LPAR2, SLC22A5,
OCIAD2, CDCP1, F12, RELB, PSG5, IL11, ZNF578, PLEK2, MBP, STBD1, RBM24, PFKFB2, PVR, CLIC3, STX3, PICK1, LMCD1, LAMC2, ZNF883, LINC00243, CD163L1, SIK1, PATJ, CCDC68, NUAK1,
NEDD4L, AKR1B1, MGST2, DMKN, RAC2, ATP13A2, TAP1, SPAG1, TFPI2, LACTB, UPP1, ARHGAP8, ANKRD1, ANKRD13C-DT, DEF6, COMTD1, PRR5-ARHGAP8, TESK1, ZNF33B, LINC02762, PNPO, NXNL2, RHBDF2, KRT81, VPS9D1-AS1,
OSGIN2, FUCA1, GTF2H4, PSG6

Down-regulated or lower (486):
EFCAB6, MCCC1, PRICKLE2, SV2A, LSAMP, WDPCP, H2BC5, GPC6, SNTB1, PRPS1, SIPA1L3, ADGRL4, ROR1, CAP2, MCUB, JCAD, KCTD15, EPB41L3, IFT88, STK3, EVI5, STX18, OSR1, SPATA6, POLA1,
HS3ST3A1, TBCD, TBC1D8, SOCS1, ZBED8, TTLL7, EVI5L, UBR3, PALS2, RASSF2, RPS6KA2, ZEB1, MB21D2, ATRN, ADD1, NIPAL2, EXO1, ANKRD36B, EIF5A, LDLRAD3, NLGN4Y, DDIT3, INKA1, ATP8B1-AS1, PCDHGA4,
IFT122, TNS1, R3HDM2, PTK2, ROBO2, STYXL1, PDE7A, REV3L, H1-3, ABTB3, ALCAM, PDGFC, TSHZ3, PGLS-DT, H2BC13, TNRC6B, GALNT2, ASTN2, H2BC26, INTS6L, CLEC2D, SLC2A10, DTNB, LPIN1, NRGN,
GABBR1, ARHGEF9, SUCLG2, PLPP3, SRR, CCDC50, ZBTB12, ASCC3, TRPA1, FAM162B, SH3RF3, ZNF821, DENND2A, CMSS1, EGFR, CUL5, RRBP1, SEC62, ZNF16, TOP1, ISM1, NFIA, MCTS2, ARMH3, GLIS3,
TPTEP1, MAGI2, NCAM2, TTC3, DIAPH3, MAF, H3C4, ADGRA3, ALX3, TRAM2-AS1, IGFBP2, RCAN2, ALG6, LDB2, ZNF789, NSUN2, NUP58, NSMCE2, DOCK10, NUP214, CASP4LP, GLI1, ZNF618, FAM66C, ERC1,
SLIT2, HOXA13, NR2C1, WAC, CENPI, TICAM1, TCF4, NT5DC1, SCHIP1, FAM43A, MTCL1, H2BC18, AHI1, CLDN11, BDNF, SIM1, BDNF-AS, THSD4, EPB41L2, CTIF, PTPRA, NAV1, TBX5, DOK5, ITFG1,
ZNF214, AUTS2, SPRY1, SLC10A7, SCAPER, SSBP2, LRRC23, CDH4, KALRN, XPO4, DDX11, ERGIC2, ALMS1, GXYLT1, PELI2, NLGN1, MAP4, TYSND1, FAM66B, TFB1M, DENND1A, ATP2A1-AS1, DOCK4, TYMSOS, GRK5,
CPXM2, H2AC25, MAD2L1BP, ARHGAP42, HARS1, UNK, MIR155HG, TRAM2, PGAP1, CBFA2T2, PRKN, LRRCC1, TAFA5, PPOX, GPR161, KMT5A, CHAF1B, CRADD, MEIS2, ARID2, IFT172, ADAMTS19, TNFRSF19, MSRB3, SGCD,
VTI1A, CCNE2, ATG7, AR, MINDY4, PHKA2, PIK3CA, CHMP3, PLEKHG1, LPP, TCTN2, RAPGEF6, NSD3, ARHGAP33, ANKRD17, BCLAF3, ING4, COL14A1, MIR4444-2, LIN7A, LINC01237, BTBD9, EFL1, RIBC2, TOPBP1,
NFATC1, SSR2, SH3PXD2B, DDIT4, COL21A1, FYN, WDR20, SLCO3A1, RB1, FAM219A, PLPBP, TRIM2, H2BC4, ANKRD36, FAM171A2, SPIDR, COL3A1, SLC9A9, NCALD, PDE7B, PCNX2, IPO13, KCNE4, GPR153, SLITRK5,
UBE2Z, SIPA1L2, ARHGAP28, SOCS3, LRRN4CL, TBC1D19, EXOC4, NBAS, EYA1, C1orf21, RNF103-CHMP3, KCNN2, ANKRD42-DT, CRPPA, H1-4, THBS2, KAT6B, H1-2, SMAP2, TMEM135, IL21R, MCTP2, LARS1, PKP4, HM13,
KANK2, SUCLG1, COLEC12, DNAJC14, CSMD2, TPP2, EDEM3, LINC00174, TASOR2, PXMP4, ST7L, ATRX, ABHD17C, EEFSEC, SVIL, CDKN2B-AS1, PBX4, LSM14B, ZNF521, GNA11, NALF1, KPNA1, WWOX, FAM107A, SYNE3,
MOK, IQCC, HNRNPA3, GAS1, FBN2, CAMKMT, DCTD, PCDHGA11, LARGE1, ANO10, APCDD1, NEO1, RPSAP52, POLE2, MAP4K3, PSD3, TSPAN5, TBC1D22A, BIN1, APBA1, SETBP1, INVS, EIF3L, HHAT, ZER1,
KIF2C, H2AC21, SAMD5, FLRT2, RABGAP1L, PSMB10, CDK8, TBX4, ELFN1, MSANTD2, GTF3C1, DET1, RHBDL1, TTC31, CALM3, PDGFRA, TRRAP, KPNA3, PHACTR1, UBAP2, H2AC11, FANCL, COG7, MTURN, MCC,
TBC1D1, ZNF333, CDIP1, CENPQ, EFNA5, SACS, H3C12, TTC17, NELFB, TSSK3, H4C8, FAM174A, IRAK3, CHPF2, HCFC1R1, DENND5A, GPR176, NSL1, MAML3, ANKRD36C, PIAS1, FAR2, GPT2, DGKH, PMP22,
NT5DC2, CNOT6, PRKCE, CLK3, IMMP2L, PHF14, FBXO43, PXN-AS1, IQCB1, DIP2C, ZNF876P, HAUS1, TAF6, SUDS3, LINC01397, SNTB2, ZNF575, MGAT5, LINC00937, CLYBL, BLTP1, IRX3, VCAN, ANO8, UACA,
PCDH10, RNF24, KRABD5, HAND2, FKBP9, PRKCA, RORA, WARS2, IGFLR1, BORA, PXYLP1, JPX, SIL1, TTC39B, MBD3, EBF1, PARD3B, LINC01776, H2BC12L, SLIT3, CACNA1A, RNF217, HGF, CREB5, MRPL30,
SMURF1, GINS4, LOC105372522, THAP4, PCDHGA12, TNC, COX10-DT, RAB1A, FMNL3, SDK1, HECW1, MAPK7, U2AF2, CYYR1-AS1, MTMR1, CD46, RPL13P5, RELT, ARHGAP6, GMCL1, PHF11, TCF3, TMEM47, PIK3R4, ATXN7L1,
PRORP, BNC2, ROBO1, RNF157, BASP1, CLK2, ATP7A, RUBCN, RNF216, PLAT, ZNF785, MEF2C, BRAF, IGF2BP2, KIF11, PASK, SRP68, NETO2, SIX1, ADM2, APC, ZNF674-AS1, NACAD, SLC35E3, RIPOR2,
PCDHGA9, TMEM131, GLTP, HMCN1, ENOX2, SOX11, SNRPB, TRMT2A, GUSB, TRIB2, NCAM1

Gene set: ZNF674-AS1-ASO_G0230844_01-DEGs
